# BRD-K72414522_AZD-5438_LNCAP_3_h_3.33_um

Organism: Homo sapiens
Source: Harmonizome dataset LINCS L1000 CMAP Signatures of Differentially Expressed Genes for Small Molecules
Set type: small molecule perturbation
Association: gene-small molecule associations by differential expression of gene following small molecule perturbation
Measurement: gene expression by L1000 assay

Increased expression (66):
- CAST (calpastatin)
- HLA-DQB1 (major histocompatibility complex, class II, DQ beta 1)
- COCH (cochlin)
- CD40 (CD40 molecule)
- FLRT2 (fibronectin leucine rich transmembrane protein 2)
- TM9SF3 (transmembrane 9 superfamily member 3)
- CLU (clusterin)
- SPINT2 (serine peptidase inhibitor, Kunitz type 2)
- CFB (complement factor B)
- CARMIL1 (capping protein regulator and myosin 1 linker 1)
- FABP4 (fatty acid binding protein 4)
- HLA-DQA1 (major histocompatibility complex, class II, DQ alpha 1)
- PPIC (peptidylprolyl isomerase C)
- SDC2 (syndecan 2)
- RCN1 (reticulocalbin 1)
- MT1F (metallothionein 1F)
- CFH (complement factor H)
- MDFIC (MyoD family inhibitor domain containing)
- DNAJC12 (DnaJ heat shock protein family (Hsp40) member C12)
- LTBP3 (latent transforming growth factor beta binding protein 3)
- IGFBP2 (insulin like growth factor binding protein 2)
- SPON1 (spondin 1)
- TGM2 (transglutaminase 2)
- UPK1B (uroplakin 1B)
- HEXA (hexosaminidase subunit alpha)
- NDUFA3 (NADH:ubiquinone oxidoreductase subunit A3)
- CDH1 (cadherin 1)
- ADCY3 (adenylate cyclase 3)
- TPM2 (tropomyosin 2)
- AQP9 (aquaporin 9)
- FAS (Fas cell surface death receptor)
- SERPINE2 (serpin family E member 2)
- ROBO1 (roundabout guidance receptor 1)
- MAGEA3 (MAGE family member A3)
- ADIRF (adipogenesis regulatory factor)
- GPD1L (glycerol-3-phosphate dehydrogenase 1 like)
- G0S2 (G0/G1 switch 2)
- BCHE (butyrylcholinesterase)
- MYOF (myoferlin)
- EPCAM (epithelial cell adhesion molecule)
- NTS (neurotensin)
- GNB5 (G protein subunit beta 5)
- TAF10 (TATA-box binding protein associated factor 10)
- MUC16 (mucin 16, cell surface associated)
- MT1M (metallothionein 1M)
- PCSK6 (proprotein convertase subtilisin/kexin type 6)
- CD36 (CD36 molecule (CD36 blood group))
- PRKAR2B (protein kinase cAMP-dependent type II regulatory subunit beta)
- FBP1 (fructose-bisphosphatase 1)
- CNN3 (calponin 3)
- IFI6 (interferon alpha inducible protein 6)
- ATP6AP1 (ATPase H+ transporting accessory protein 1)
- STEAP1 (STEAP family member 1)
- 1060P11.3
- ALCAM (activated leukocyte cell adhesion molecule)
- MT1E (metallothionein 1E)
- LPL (lipoprotein lipase)
- TSPAN13 (tetraspanin 13)
- SCNN1A (sodium channel epithelial 1 subunit alpha)
- RPS5 (ribosomal protein S5)
- SEMA3C (semaphorin 3C)
- COL9A2 (collagen type IX alpha 2 chain)
- BBLN (bublin coiled coil protein)
- BAG6 (BAG cochaperone 6)
- PRKCH (protein kinase C eta)
- SLC39A6 (solute carrier family 39 member 6)

Decreased expression (82):
- BAMBI (BMP and activin membrane bound inhibitor)
- RNF19B (ring finger protein 19B)
- MARCKSL1 (MARCKS like 1)
- NQO1 (NAD(P)H quinone dehydrogenase 1)
- ADM (adrenomedullin)
- NAMPT (nicotinamide phosphoribosyltransferase)
- BTG1 (BTG anti-proliferation factor 1)
- NFIL3 (nuclear factor, interleukin 3 regulated)
- ZFP36L2 (ZFP36 like 2 zinc finger CCCH-type)
- CDKN1B (cyclin dependent kinase inhibitor 1B)
- BACH1 (BTB domain and CNC homolog 1)
- XIST (X inactive specific transcript)
- CITED2 (Cbp/p300 interacting transactivator with ED-rich tail 2)
- MYC (MYC proto-oncogene, bHLH transcription factor)
- SLC5A3 (solute carrier family 5 member 3)
- PSRC1 (proline and serine rich coiled-coil 1)
- CDCA8 (cell division cycle associated 8)
- MCL1 (MCL1 apoptosis regulator, BCL2 family member)
- LTF (lactotransferrin)
- MAPK6 (mitogen-activated protein kinase 6)
- IFRD1 (interferon related developmental regulator 1)
- CAMK2N1 (calcium/calmodulin dependent protein kinase II inhibitor 1)
- CD24 (CD24 molecule)
- CCNF (cyclin F)
- TNPO1 (transportin 1)
- KIF18B (kinesin family member 18B)
- CCNE2 (cyclin E2)
- CCNA2 (cyclin A2)
- PITX1 (paired like homeodomain 1)
- KEAP1 (kelch like ECH associated protein 1)
- HERPUD1 (homocysteine inducible ER protein with ubiquitin like domain 1)
- CEBPB (CCAAT enhancer binding protein beta)
- MTERF3 (mitochondrial transcription termination factor 3)
- USP1 (ubiquitin specific peptidase 1)
- DDIT4 (DNA damage inducible transcript 4)
- MSL2 (MSL complex subunit 2)
- ZCCHC2 (zinc finger CCHC-type containing 2)
- CCN3 (cellular communication network factor 3)
- CEMIP (cell migration inducing hyaluronidase 1)
- RYBP (RING1 and YY1 binding protein)
- STIL (STIL centriolar assembly protein)
- SLC35D1 (solute carrier family 35 member D1)
- NTRK2 (neurotrophic receptor tyrosine kinase 2)
- EXO1 (exonuclease 1)
- SOX4 (SRY-box transcription factor 4)
- CREB1 (cAMP responsive element binding protein 1)
- NFKBIA (NFKB inhibitor alpha)
- DKK1 (dickkopf Wnt signaling pathway inhibitor 1)
- IGF1R (insulin like growth factor 1 receptor)
- NET1 (neuroepithelial cell transforming 1)
- ADRB2 (adrenoceptor beta 2)
- IER5 (immediate early response 5)
- PLAGL2 (PLAG1 like zinc finger 2)
- PRDM2 (PR/SET domain 2)
- ZCCHC10 (zinc finger CCHC-type containing 10)
- SETMAR (SET and mariner transposase domain methyltransferase)
- XBP1 (X-box binding protein 1)
- CEBPG (CCAAT enhancer binding protein gamma)
- CDCA4 (cell division cycle associated 4)
- TUFT1 (tuftelin 1)
- AURKA (aurora kinase A)
- TIPARP (TCDD inducible poly(ADP-ribose) polymerase)
- IGHD (immunoglobulin heavy constant delta)
- MAT2A (methionine adenosyltransferase 2A)
- GPNMB (glycoprotein nmb)
- CDK7 (cyclin dependent kinase 7)
- VGLL4 (vestigial like family member 4)
- EIF5 (eukaryotic translation initiation factor 5)
- CDKN2AIP (CDKN2A interacting protein)
- DUSP5 (dual specificity phosphatase 5)
- CDC25A (cell division cycle 25A)
- IGKV4-1 (immunoglobulin kappa variable 4-1)
- GEMIN4 (gem nuclear organelle associated protein 4)
- HIC2 (HIC ZBTB transcriptional repressor 2)
- CEBPA (CCAAT enhancer binding protein alpha)
- DUSP10 (dual specificity phosphatase 10)
- DICER1 (dicer 1, ribonuclease III)
- PLK1 (polo like kinase 1)
- DNAJB1 (DnaJ heat shock protein family (Hsp40) member B1)
- ZNF232 (zinc finger protein 232)
- NEDD9 (neural precursor cell expressed, developmentally down-regulated 9)
- SULF1 (sulfatase 1)
